Organism: Homo sapiens
Source: Enrichr library LINCS L1000 Chem Pert
Set type: genes differentially expressed after treatment with a drug or compound
Resource: https://clue.io/

Up-regulated or higher (53):
A2M, AKR1C1, AKR1C2, AKR1C3, ASPN, CAMK2N1, CDK19, CDKN1A, CYP4B1, CYTH1, ETV1, FBLN1, FOXN3, GPC3, GREM1, H1-10, HDAC6, HEY1, HLA-DPA1, HNMT, HOXA5, HSD17B2, IFI16, INSR, IQGAP1,
KRT19, LHX2, LIG1, LXN, MAPK13, MTSS1, NELL2, NIBAN1, OLFM1, PIK3IP1, PLPP2, POSTN, ROBO1, RUNX1T1, SAT1, SERPINA3, SFRP4, SHC1, SLC25A6, SULF1, SWAP70, THBS1, TMSB15A, VAV3, VCAN,
XIST, YME1L1, ZNF91

Down-regulated or lower (71):
ADAMTS1 AK4 AOC1 BCHE BIK BNIP3 CBS CD24 CD320 CD47 CD58 CFD CHST15 CKB CRYAB DDIT4 DDX3Y DHCR24 EIF1AY ENO1 EPHA3 FADS2 FAM162A GARS1 GSTM3
HBD HILPDA HK2 HMGCS1 HMOX1 IGFBP2 IGFBP3 IGFBP4 IGKC INSIG1 LCN2 LOC100505650 MMP7 MSMO1 NAT1 NUP58 ODC1 P4HA1 PAK1IP1 PAX8 PCP4 PGAM1 PGK1 PGM1 PNP
PPIC PRPF4 PTGDS RDH11 RPS4Y1 RRP12 S100A8 SC5D SCD SCRG1 SLC12A2 SLPI SRGN STC2 TFRC TIMM8B TM4SF1 TNFAIP2 YAP1 ZBED2 ZMYM2

Set: LJP007 HA1E 24H-GSK-1059615-0.37
